Organism: Homo sapiens
Source: Enrichr library LINCS L1000 Chem Pert
Set type: genes differentially expressed after treatment with a drug or compound
Resource: https://clue.io/

Up-regulated or higher (93):
- ABCF2 (ATP binding cassette subfamily F member 2)
- ADAMTS8 (ADAM metallopeptidase with thrombospondin type 1 motif 8)
- ADCY9 (adenylate cyclase 9)
- AK2 (adenylate kinase 2)
- AOAH (acyloxyacyl hydrolase)
- APMAP (adipocyte plasma membrane associated protein)
- APOOL (apolipoprotein O like)
- ASMTL (acetylserotonin O-methyltransferase like)
- BAIAP2 (BAR/IMD domain containing adaptor protein 2)
- CALCRL (calcitonin receptor like receptor)
- CBLL1 (Cbl proto-oncogene like 1)
- CDC16 (cell division cycle 16)
- CEP104 (centrosomal protein 104)
- CIZ1 (CDKN1A interacting zinc finger protein 1)
- CLN5 (CLN5 lysosomal BMP synthase)
- CLN8 (CLN8 transmembrane ER and ERGIC protein)
- COCH (cochlin)
- COL4A3 (collagen type IV alpha 3 chain)
- CPOX (coproporphyrinogen oxidase)
- CPSF4 (cleavage and polyadenylation specific factor 4)
- CRYGB (crystallin gamma B)
- CSK (C-terminal Src kinase)
- DBH (dopamine beta-hydroxylase)
- DBI (diazepam binding inhibitor, acyl-CoA binding protein)
- DYSF (dysferlin)
- EFCAB11 (EF-hand calcium binding domain 11)
- ELF5 (E74 like ETS transcription factor 5)
- EPAS1 (endothelial PAS domain protein 1)
- EPS8 (EGFR pathway substrate 8, signaling adaptor)
- G6PC2 (glucose-6-phosphatase catalytic subunit 2)
- GCLC (glutamate-cysteine ligase catalytic subunit)
- GUF1 (GTP binding elongation factor GUF1)
- HNF4A (hepatocyte nuclear factor 4 alpha)
- HNRNPA3 (heterogeneous nuclear ribonucleoprotein A3)
- HUNK (hormonally up-regulated Neu-associated kinase)
- HUS1 (HUS1 checkpoint clamp component)
- ID3 (inhibitor of DNA binding 3)
- ID4 (inhibitor of DNA binding 4)
- IFT81 (intraflagellar transport 81)
- IL16 (interleukin 16)
- IRS4 (insulin receptor substrate 4)
- ITGA8 (integrin subunit alpha 8)
- ITGB3 (integrin subunit beta 3)
- ITPKA (inositol-trisphosphate 3-kinase A)
- ITPR1 (inositol 1,4,5-trisphosphate receptor type 1)
- JUN (Jun proto-oncogene, AP-1 transcription factor subunit)
- KAT7 (lysine acetyltransferase 7)
- KHDRBS3 (KH RNA binding domain containing, signal transduction associated 3)
- LSM14A (LSM14A mRNA processing body assembly factor)
- MARS1 (methionyl-tRNA synthetase 1)
- MLEC (malectin)
- NOX4 (NADPH oxidase 4)
- NPBWR2 (neuropeptides B and W receptor 2)
- NPRL3 (NPR3 like, GATOR1 complex subunit)
- NR2F6 (nuclear receptor subfamily 2 group F member 6)
- NUDT7 (nudix hydrolase 7)
- OR10J1 (olfactory receptor family 10 subfamily J member 1)
- OTOF (otoferlin)
- PARM1 (prostate androgen-regulated mucin-like protein 1)
- PATJ (PATJ crumbs cell polarity complex component)
- PCLAF (PCNA clamp associated factor)
- PLIN3 (perilipin 3)
- PMP22 (peripheral myelin protein 22)
- PMPCA (peptidase, mitochondrial processing subunit alpha)
- PNLIPRP2 (pancreatic lipase related protein 2 (gene/pseudogene))
- POU3F2 (POU class 3 homeobox 2)
- PPFIBP2 (PPFIB scaffold protein 2)
- PRY (PTPN13 like Y-linked)
- RARB (retinoic acid receptor beta)
- RASGRP2 (RAS guanyl releasing protein 2)
- SOS2 (SOS Ras/Rho guanine nucleotide exchange factor 2)
- ST3GAL6 (ST3 beta-galactoside alpha-2,3-sialyltransferase 6)
- ST8SIA3 (ST8 alpha-N-acetyl-neuraminide alpha-2,8-sialyltransferase 3)
- TAF4 (TATA-box binding protein associated factor 4)
- TALDO1 (transaldolase 1)
- TANC2 (tetratricopeptide repeat, ankyrin repeat and coiled-coil containing 2)
- TBC1D1 (TBC1 domain family member 1)
- TDRD3 (tudor domain containing 3)
- TEP1 (telomerase associated protein 1)
- TMEM230 (transmembrane protein 230)
- VIPAS39 (VPS33B interacting protein, apical-basolateral polarity regulator, spe-39 homolog)
- ZNF10 (zinc finger protein 10)
- ZNF783 (zinc finger protein 783)
- ZNF787 (zinc finger protein 787)
- ZNF79 (zinc finger protein 79)
- ZNF862 (zinc finger protein 862)
- ZNHIT2 (zinc finger HIT-type containing 2)
- ZNHIT3 (zinc finger HIT-type containing 3)
- ZNHIT6 (zinc finger HIT-type containing 6)
- ZSCAN12 (zinc finger and SCAN domain containing 12)
- ZSCAN16 (zinc finger and SCAN domain containing 16)
- ZYX (zyxin)
- ZZEF1 (zinc finger ZZ-type and EF-hand domain containing 1)

Down-regulated or lower (71):
EHD1, PLSCR1, ATP2A3, CIRBP, HADHB, GDI2, FRMPD4, ANXA2P1, ADSS2, CASP1, ADRB2, TMCO1, TOP2A, WIPI1, DSP, DNAJC4, DNAI2, GTF2E2, DLEC1, BBLN, COL6A1, ALDH6A1, SATB1, HOXD12, TSPAN6,
CREBZF, DYNLL1, KDELR2, DPT, RRS1, DDR1, AMIGO2, CCDC92, CREBBP, KRT84, USP14, ELK4, PIN1, ABCC3, ATXN10, PPP2R5D, CREB3L1, EIF1AX, NMT1, RAI14, ATP6V1E1, CCHCR1, GNA11, DNASE1L1, XYLB,
LOXL1, CAPZA2, ARL3, ACTG1, MTCL1, BGN, DHDDS, BBX, PPIG, GATA3, EDA2R, AP1M2, CHD3, EPB41L1, CIB2, FDFT1, ATG9A, CDC27, ANXA2P2, AMZ2, CDC40

Set: CPC018 A549 24H-BRD-A80383043-10.0
